bleomycin mus musculus gpl81 balbc gds251 chdir
Mus musculus, Enrichr library Drug Perturbations from GEO 2014

Study: GDS251
Set type: genes differentially expressed after treatment with a drug or compound
Resource: http://www.ncbi.nlm.nih.gov/geo/

Up-regulated or higher (109):
102098_AT, 161913_R_AT, Ager, AI837905, Akr1a1, Aldh1a1, Anxa5, Apoe, App, Aqp1, Atp5f1a, Atp6v0e2, Atp6v1b2, Btg2, Cd52, Cd9, Ces1d, Clic4, Cnbp, Ctnna1, Ctnnb1, Ctss, Dipk2a, Dnaaf10, Eif4a2,
Eln, Elob, Emp2, Epn1, Gapdh, Gm10221, Gm10845, Gm16409, GM19558, Gpi1, Gpx3, H2-Aa, H2-D1, H2-Ea, H2-K2, Hba-a2, Hbb-b2, Hc, Hdgf, Hopx, Hsd11b1, Hsp90aa1, Hsp90ab1, Ier3, Ifitm3,
Itgb1, Ldha, Ly6a, Ly6e, Lyz1, Mfge8, Mid1ip1, Myl12b, Nomo1, Npc2, Npnt, Ear2, Nr5a1, Pabpc1, Pcbp1, Polr2a, Pomp, Prdx1, Prnp, Psma2, Psma6, Psmc6, Ptms, Rac1, Rnaset2a,
Rpl27a, Rpl6, Rplp0, Rplp1, Rps11, Rps12, Rps17, Rps2, Rps27rt, Rps28, Rps3, Rps5, Rps7, Scd1, Scd2, Scgb1a1, Sct, Selenbp1, Selenof, Sem1, Serping1, Sod1, Sprr1b, Sqstm1, Timm13,
Tln1, Tmed2, Tspo, Tuba1c, Ubc, Uqcr11, Vamp8, Wnk1, Zfp94

Down-regulated or lower (78):
Acta2, Actb, Adrb2, AI506816, Akirin2, Alas2, Anxa11, Anxa6, Arfgap2, AV107756, B2m, Basp1, BC056474, C4a, Cavin2, Ccnd1, Ccng1, Cd47, Cdk9, Cdkn1a, Cebpd, Chmp4b, Col1a2, Cp, Csnk1a1,
Ctps1, Ddit4, Dusp1, Ei24, Ephx1, Esd, Gas6, Gcdh, Glrx3, Gltp, Gm12191, Gm6793, Gnl1, Gsta2, H2-L, H2-Q7, Htra2, Igfbp4, Jund, Macf1, Mapre1, Mdm2, Midn, Mknk2, Mnat1,
Mt2, Mtpn, Mxd4, Nfib, Nfic, Nfkbia, Pabpn1, Phlda3, Pigt, Pkm, Polr2l, Ppp1cb, Rbm39, Rhob, Rhoc, Rpl37a, Rps19, S100a13, Serpina3n, Sf3a2, Sft2d1, Slc30a3, Stom, Tacstd2, Tapbp,
Ube2r2, Zbtb16, Zwint
